Organism: Homo sapiens
Source: Enrichr library LINCS L1000 Chem Pert
Set type: genes differentially expressed after treatment with a drug or compound
Resource: https://clue.io/

Up-regulated or higher (265):
AASS, ABCA1, ABCA5, ABCC5, ABHD2, ABHD6, ACAN, ACAP1, ACP1, ACSF2, ACTG1, ADCYAP1, ADH5, ADIPOR1, AGGF1, AGO2, AIMP2, AK2, AKIRIN2-AS1, AKR1A1, AKR1C2, AKR1C3, ALG12, AMACR, AMDHD2,
ANG, ANKRD17, ANP32A, ANXA2P1, AP2S1, APBB2, APEH, APOE, APOO, AQP1, AQP7, ARHGAP19, ARHGAP22, ARHGEF3, ARID4B, ARID5B, ARPP19, ASMTL, ASRGL1, ATP11A, ATP11B, ATP2B1, ATP2C1, ATP5F1D, ATRAID,
ATXN10, BAHCC1, BAP1, BCL6, BHLHE40, BIRC2, C11orf71, C2orf42, C5, CACNA2D2, CACNG4, CACNG5, CALM1, CALM3, CAPG, CAPN10, CAPRIN1, CARMIL1, CAV2, CBX3, CCDC106, CCDC144A, CCL25, CCNA2, CCND1,
CCR9, CD209, CD244, CDC40, CDC42EP4, CDC45, CDC5L, CDH15, CDH17, CDH3, CDHR1, CELA3A, CEP68, CEP76, CETN1, CFH, CHMP1B, CHP2, CHRNA9, CKLF, CLDN7, CLN8, CLU, CNPPD1, CNPY2,
CNTN1, COBL, COL10A1, COL4A3, COLGALT2, COMMD8, COQ8B, COX16, CPD, CPNE6, CPSF6, CRCP, CREB1, CRKL, CRYGB, CRYGC, CSF2, CT62, CTNNAL1, CTSB, CXCR3, CYLD, CZIB, DCAF10, DCTD,
DDX18, DGUOK, DHRS7, DICER1, DNAH9, DNMT3L, DPM2, DYNC2LI1, DYNLT1, EDA2R, EDEM3, EDN1, EGF, EGFR, ELAVL1, ENDOU, ENSA, EPN2, EPS8L1, ERLIN1, ESR1, ETV2, FAIM, FBXO7, FCAR,
FDFT1, FERRY3, FGF5, FGFBP1, FOXC2, FOXF1, FOXRED2, FSCN1, FZD3, GCAT, GCFC2, GDI2, GNS, GPR107, GTF2H3, GTPBP1, H2BC21, H2BC8, HADH, HDGFL3, HFE, HIC2, HIGD1B, HIGD2A, HLA-DRB4,
HLF, HMX1, HNF4A, HNF4G, HNRNPH2, HOMER2, HOXD1, HSD17B11, HSPH1, IFT122, IGF1R, IKBKB, IL13RA1, IQGAP1, IRS4, ITGB1, ITPR1, JPT2, KLHL21, KRT5, LAMB4, LMO4, MAIP1, MBNL1, MELK,
MIA2, MTCL1, MVB12B, NOP14-AS1, NPC1, NUDT7, NUP62, OSGIN1, OTOF, OVOL1, PAX4, PKP3, PLCE1, PLEC, PLS1, PLSCR2, PLXDC1, PLXNA1, PMM2, PNLIPRP2, PNP, POU5F1P4, PPARG, PPP3CA, PRKAG2,
PRPF18, PRY, PTK2B, PWP1, RAC2, RAD50, RADX, RAP1GAP, REEP5, RENBP, RPA2, RPL18, SH3BP5, SIKE1, SLC22A1, SLC25A13, SLC29A1, SLC30A10, SLC3A2, SMC1A, SORBS3, STUM, SYK, SYNGR3, TAF1A,
TAFAZZIN, TANK, TBC1D1, TKFC, TLCD3A, TRAPPC3, UBE2C, UBQLN2, UNC93B1, UTP14A, ZNF821, ZWILCH, ZWINT, ZXDB, ZXDC

Down-regulated or lower (221):
AAGAB, ABCD1, ABHD2, ACTB, ACTL7A, ACTR5, ADAM3A, ADAM5, ADAM8, ADCY1, ADGRB3, ADH5, ADSS2, AFF1, AFM, AGER, AGFG2, AGGF1, AGXT, AHCYL2, AKAP17A, ALAD, ALOX12P2, ALOX15B, AMD1,
AMH, ANK1, ANKHD1, ANKLE2, ANKRD2, ANKRD27, ANXA2, ANXA3, ANXA7, APPBP2, ARL1, ARNT, ARPP19, ASB1, ASB4, ASB8, ASS1, ASTN1, ATIC, ATP2A3, ATP6V0A1, ATP9A, AZGP1, B3GAT3, B4GALT7,
BABAM2, BBIP1, BBLN, BBS10, BCAR3, BCL6, BID, BMP3, BTN3A1, C22orf31, C6, CABIN1, CACFD1, CACNG1, CACNG2, CADM3, CAPRIN2, CASK, CBFB, CCL22, CCL8, CCT5, CCT7, CD27, CD47,
CD7, CD84, CD86, CDC14A, CDC14B, CDC16, CDC6, CDH18, CDHR5, CDKL5, CER1, CES3, CHI3L1, CHST3, CIAPIN1, CLEC5A, CLSTN1, CLUL1, CMA1, CMAHP, CMPK1, CNOT4, COA1, COPB2, CPNE3,
CTNNA1, CTTN, CXCL2, CYP1A1, DAXX, DCAKD, DDX27, DEGS1, DHRS7B, DHX32, DICER1, DLX4, DNAH17, DNAJC4, DTNA, DTX3, DUSP3, DUSP4, DYNLL1, EFCAB14, EGFR, ELAVL1, EMC9, EPB41L1, EPX,
ERBB2, ERG28, FANCF, FBRS, FBXO2, FGF18, FKBP14, FLAD1, FLJ11292, FLNA, FLNB, FOLH1, FOXG1, FRZB, FXR1, FZD9, GABPB1, GAS7, GFI1B, GFPT1, GFRA3, GK, GML, GNAI3, GNPAT,
GNPTAB, GPATCH3, GPR88, GPRC5B, GPX7, GRIN1, GTF2A1, GTF2E1, GUCA2B, GUCY1A2, GUK1, H2AC11, H2AC4, H2AC8, H3-3B, HYOU1, IKBKE, IL1A, ILF2, KIF14, KIFBP, KRTAP9-9, LBR, LHX1, LINC01565,
LRIT1, LRRC41, LSM6, LSR, MAPK13, MYL9, NALF2, NENF, NIBAN1, NR2F6, NRAS, NRP1, NRSN2, NRTN, OPTN, OTUB1, OXCT1, PAICS, PIP4K2B, PLEKHJ1, PLXND1, PMS2P1, POP4, PPAT, PRKACA,
PRUNE1, PTPN21, RAB27A, RAB31, RAI14, RETREG2, RPS6, SACK1E, SATB1, ST3GAL5, STAT5B, TFDP1, TIMM17B, TOR1A, UBE2L6, WASF3, WBP1L, WIPF2, WNT6, ZDHHC6, ZMYM2

Set: CPC006 MCF7 24H-BRD-K17140735-11.1
